Sickle Endonucleases Donor Templates GSE131387 2
Homo sapiens, Enrichr library RNAseq Automatic GEO Signatures Human

Study: GSE131387
Set type: genes differentially expressed between conditions of a GEO RNA-seq study

Up-regulated or higher (250):
DRAP1, SPATS2L, HLA-E, SPTLC2, MOV10, TAP1, B2M, CNP, HLA-A, PSMB9, LGALS3BP, HEMGN, NAPA, OAS2, STAT1, MT2A, TNFAIP3, NEXN, PARP9, CBR1, ADAM8, TRIM26, MX2, MCL1, NCOA3,
GMPR, FOSL1, CASP1, TAPBP, GDF11, C6orf62, AC009950.1, APOL2, ATP2C1, IFI6, TRIM21, ADCY7, MAP1A, DNAJA1, HLA-F, COL6A2, EIF2AK2, OAS3, DTX3L, TNFSF13B, TRIM14, DHX58, TRIM22, HLA-C, GRINA,
WARS1, FBXO6, TRIM38, SECTM1, RUBCN, PARP12, CAPN2, ELL2, SEMA7A, SCARB2, DAPP1, UTRN, ARG2, PHF11, CTSS, TRANK1, APOE, CNST, OGFR, TRAFD1, CD74, SP100, RP11-467L13.5, SQSTM1, MYD88,
PALM2AKAP2, RERE, LAP3, UNC93B1, APOL1, CD38, SERPING1, ISG20, MDK, STAP1, EGR1, HLA-DPA1, TRIM69, C3, BMF, THEMIS2, NFE2L3, PLEC, CDK18, IRF1, IFIT2, NMT1, TYMP, ST3GAL2, GTPBP1,
HERC6, PIK3AP1, LAMP3, MVP, GBP1, BIRC3, NT5C3A, OPTN, GFI1B, DDX60L, PPP1R15A, IFI16, TAGAP, IFI44L, HERC5, UBC, BTN3A3, AZI2, RNF19B, UBA7, PMAIP1, GBP4, HLA-H, CYLD, USP18,
DDX60, SAMD9L, IFI30, KLHDC7B, APOBEC3G, SNX20, PLIN2, IFIH1, NUB1, IFIT3, LGALS9, OASL, SLC38A5, CIMAP1B, CYP1B1, RBCK1, PNPT1, PARP10, POU2F2, XRN1, IRF9, SHISA5, NMI, TPSAB1, IRF7,
NCOA7, EMP3, EPSTI1, IFI35, SAMD9, IFITM3, XAF1, IFITM1, LAPTM5, IFI44, IFITM2, PPM1K, ADAR, H2AC6, LPXN, LY6E, BST2, JUNB, HLA-B, SMG7, APOL3, CMPK2, PARP11, GBP2, BMP2K,
ELF1, NLRC5, IFIT5, EHD4, IFIT1, PSME2, CHST12, FXYD6, LAG3, MX1, RTP4, RSAD2, PDE7A, RAB13, SQOR, OAS1, CMTR1, CTSZ, TNFRSF10B, UBE2L6, HELZ2, SIGLEC1, RASGRP3, TESPA1, SP110,
PATL1, ZNFX1, GTPBP2, IFI27, MLKL, NAMPT, BTN3A2, ETS2, BAX, TAP2, GBP5, PML, TNFSF10, TMEM229B, TRIM5, TRIM25, RELB, H1-0, ATP10A, CCL5, FAM117A, SMAD3, GRN, PSMB8, ISG15,
APOL6, CRHBP, PARP14, CD68, STAT2, CHMP5, MDM2, KLF6, TDRD7, CXCL10, EXOSC9, N4BP1, NFKB2, NFKBIA, IL2RG, AGRN, ZCCHC2, PLSCR1, SHFL, VWA5A, RNF213, RIGI, SAT1, TREX1, SAMHD1

Down-regulated or lower (250):
PABPC1, RPL13A, ZNF37BP, GATD1, PRKDC, SFXN2, SLC25A39, RPL7P1, DNM1, ARHGAP33, CAD, LTA4H, VAT1, STAB1, BDH1, ENOSF1, PRDX2, MT-CO1, EIF3L, MT-ND4, ELANE, CHTF18, EEF1B2, LRRC45, PRAM1,
CPNE2, MTURN, GOLGA8N, ISYNA1, PPIP5K1, TSPAN32, MTRNR2L8, RPL10, SACS, ALDH5A1, AHSA2P, CAT, CPSF1, RPL7, MSH5-SAPCD1, PIDD1, ANKRD9, BRI3BP, MYO15B, SLC25A6, EIF3F, NUDT3, MTND2P28, HADHA, MTRNR2L10,
MKI67, TONSL, CEP78, PDZD8, NPDC1, RPL9, DPY19L3, OBSCN, SREBF1, RASGRP2, MARCKSL1, NRGN, PLCB2, RFLNB, RPL10A, MRPS27, TYRO3, CDCA7L, C21orf58, ACACA, TMEM106C, C1QTNF4, USP34, OGT, NRXN2,
PABPC4, GPAA1, DDX11, MTRNR2L6, HBB, ALDH6A1, DHFR, IMPDH2, RP11-22B23.1, DERL3, POLA1, AKR7A2, CLEC11A, MSH5, MT-CO2, RPL23, TTC3, ATG16L2, KCNC4, PM20D2, GOLGA8B, DIPK1B, SPN, LTBP1, PLXND1,
UGGT1, MTND4P12, MEGF6, RPL22, ABCG1, LRBA, RPL15, EIF4B, PRR11, GPI, MTCO1P12, SLC25A1, TFR2, AIF1L, ATP5PB, PASK, RPS27A, MT-ND6, SUGP2, RPL6, RPL17, HNRNPA1, ATP13A2, RPS7, ENGASE,
CIT, METAP1D, ITGA2B, RPS3A, IPO5, HERC2, EIF4EBP2, RECQL4, ITM2A, RPS2, MAPKAP1, WDR90, BCAT1, PXDN, PRKAR2A, SMIM24, AHCY, CREBZF, MTCL2, ADGRA3, MT-ND2, SUMF2, SLC25A5, MPO, GOLGA2P5,
NBEAL2, MAGED1, PKLR, H2AZ2, LRPPRC, MT-CYB, CDK10, PRTN3, PPP1R3E, ALCAM, PKP4, MT-ND1, TOP2A, ACTG1, NT5DC2, D2HGDH, UBE4B, CERK, NAP1L1, RPL3, SELENON, TMC8, MZF1, TAF15, AGO2,
ZNF891, NNT, STMN3, EEF2, KNTC1, CPXM1, LDHB, MT-ND5, RPL5, SELP, COL5A1, FASN, QARS, RPL4, MT-CO3, ABCA2, MT-ND4L, POLE, UNC119B, RPLP0, CTSG, GTF2IP4, NUP210, SLC25A3, MT-ATP6,
KBTBD11, TXNDC5, CSF3R, ACAP3, RPS6, MTRNR2L12, SHMT2, CCDC14, SLA2, DHX9, TOP2B, PRKCSH, DUT, STMN1, TSPOAP1, TMEM170B, MTRNR2L1, RHPN1, BAHCC1, CBX5, MT-ND3, GOLGA8A, GIGYF1, PRPF8, NSUN5P1,
MTATP6P1, HADH, PILRB, FBRSL1, H3-3A, AKR1B1, EEF1A1, NECTIN1, FAM168B, AZU1, MACROD1, ACO1, HNRNPA0, LPCAT3, SLC17A9, MATK, IGLL1, ELOVL6, CDCA7, MACROH2A1, RAB44, RPS23, TFDP2, CORO7, MTRNR2L4
